Cell-essential genes in JHU-011
Homo sapiens, BioGRID ORCS

Genes with a Scaled Bayesian Factor (BF) greater than 0 were identified as fitness genes (hits) for this cell line in this CRISPR screen. The modified BAGEL analysis computed gene-level BFs by the sgRNAs by averaging them instead of summing them. A 5% FDR threshold was used.

Cells: JHU-011 (Head and Neck Squamous Cell Carcinoma Cell Line)
Setup: Timecourse, 14 Days
Phenotype: cell proliferation
Library: Human CRISPR Library v.1.1 (CRISPRn, knockout, Cas9)
Format: Pool, negative selection
Genes scored: 17995
Analysis: BAGEL
Hit criterion: Score.1 (Bayes Factor) > 0.0
Study: Behan FM (2019), PMID 30971826

Hits (1435):
CDK6, CDK1, CDC7, CDC27, CDC16, CCT6A, SPOUT1, BRF2, BIRC5, BCL2L2-PABPN1, BANF1, ATP6V1C1, ATP6V1A, ATP6V0C, ATP2A2, ARL2, ANAPC10, ANAPC1, ALG2, ALG1L1P, ALG1, ACTR10, ABCE1, ZPR1, TSLIG1,
YRDC, YARS1, XRCC6, WEE1, WDR77, WDR43, VCP, UBL5, UBE2I, UBA52, U2AF1, TYMS, POLR1F, TUBA1B, TRNT1, TOP2A, TONSL, THOC2, TBC1D3F, SSU72, SS18L2, SRSF2, SRP54, SRP19, SOD1,
SNRPG, SNRPF, SNRPE, SNRPD3, SNRPD1, SNRPA1, SMU1, SF3B5, SF3B3, SF3B6, SF3A3, SEC61A1, SBDS, SARS1, SACM1L, RUVBL2, RSL24D1, RRM1, RPSA, RPS8, RPS7, RPS4X, RPS3, RPS29, RPS28,
RPS23, RPS21, RPS20, RPS19, RPS18, RPS16, RPS15A, RPS15, RPS14, RPS12, RPS11, RPL8, RPL7A, RPL7, RPL6, RPL5, RPL38, RPL37A, RPL36A, RPL34, RPL32, RPL31, RPL3, RPL26, RPL24,
RPL23, RPL21, RPL19, RPL18A, RPL17, RPL15, RPL13A, RPL13, RPL12, RPL11, RPA3, RPA1, RGPD6, RGPD2, RCC1, RBM14, RBBP4, RAN, QARS1, PUF60, PSMD6, PSMB3, PSMA6, PSMA3, PSMA2,
PRPF8, PRPF38A, PRPF19, PRELID1, PPWD1, PPAN, POLR3B, POLR2K, POLR2G, POLR2F, POLR2D, POLR2C, POLR2B, POLR2A, POLR1B, POLD1, PMPCB, PKMYT1, PHB2, PHB1, PAK1IP1, PAFAH1B1, ORC6, LTO1, NUTF2,
NSF, NPIPA5, NOP58, SNU13, NEDD8, NCBP2, NARS1, CIAO3, MYH9, MED6, MED11, MAK16, MAD2L1, LYRM4, LSM5, LSM3, LSM2, LONP1, LCE1E, LAS1L, KRTAP5-10, KIF23, KIF11, ISCU, IMP3,
IARS1, HSPA9, HNRNPK, H3C13, H2BC7, H2BC3, GUK1, GTPBP4, GSPT1, GPN2, GPN1, RACK1, GINS4, GINS2, GGPS1, FAU, FARSB, FAM86B1, ESPL1, ERVW-1, ERH, ELAC2, EIF3B, EIF3A, EIF1AX,
EEF2, EEF1A1, EDF1, DTYMK, DTL, DNM2, DKC1, DHFR, DHDDS, DDX54, DBR1, DAD1, CSE1L, CPSF3, COPZ1, COPS5, CNOT3, CLP1, CKAP5, PRPF31, COPB2, SKIC8, ECD, CTDP1, WDR75,
DDOST, UBTF, AURKB, NIFK, GINS1, INTS11, EIF1, TUBG1, POLR3A, CCT8, SEH1L, SPC25, RTF2, PSMC3, MCM7, TCP1, UXT, GTF2E1, CDC23, TICRR, CENPM, ALDOA, NUBP1, ATP6V1B2, PRMT1,
TBCA, POP5, RPS27A, EIF3F, TOP3A, RPL27A, RBMX, DDX56, RRN3, PCNA, UBE2M, SUPT5H, PLK1, TRMT112, METTL16, VARS1, GMPPB, CRNKL1, PSMB2, RPF1, HAUS3, KAT8, SCD, MDN1, UTP6,
CCT3, PSMA1, NOP16, SPC24, SNUPN, INTS9, GNL3, HMGCS1, SART3, RPL10A, RPL30, H2AC14, CRKL, AARS1, BCAS2, CCNK, EIF4A3, SRBD1, DHX37, GTF2B, LRR1, NUP85, DDX47, PSMC6, PSMA5,
SF1, RPL36, WDR33, PPP1R7, TSR2, TIMM9, ERCC3, DARS1, TTC27, DDX19A, SF3B4, ARCN1, COPB1, ACTR2, EFTUD2, RRS1, TRAPPC3, MCM2, TOPBP1, VPS28, RAD51, ARIH1, MED31, NVL, ENY2,
SRSF1, RPL23A, TXNL4B, SLU7, SEC13, NUP93, NAT10, MAT2A, CARS1, NAA15, ATP6V0D1, DYNLRB1, WDHD1, KANSL2, MFAP1, EIF5A, TSR1, CPSF2, KIF18A, FBXO5, TINF2, RPF2, RHEB, PCBP2, NAA50,
ACTR6, CDK9, ZNHIT2, SNRNP25, CINP, MED20, KIN, NUF2, SPCS3, UTP15, CCNH, RACGAP1, WDR18, SRSF3, ILF3, NAA38, MARS1, SRSF7, RIOK2, XAB2, PSMG4, PMF1, AQR, NCBP1, TRAPPC8,
NAPA, MED4, EIF2B2, DDB1, HEATR1, CHCHD4, EXOSC6, CENPK, BUB3, UPF2, TRIAP1, PSMA7, NOP56, SMG6, COPS4, PPIL2, TUBGCP4, U2AF2, MYC, RPP38, PSMB4, SF3B1, UFD1, NSL1, SUPT6H,
EIF6, SKP1, HNRNPL, CHEK1, ELOB, PSMD12, MCM3AP, WDR82, CWC22, HAUS1, DHX15, CTCF, IPO13, PRELID3B, STN1, GRB2, USP5, PHF5A, CENPA, CDC45, KRR1, POLD2, SEM1, EIF3CL, EIF2B4,
H3C14, C2orf76, RPL22, RFC2, LSM7, RFC5, CDC37, SNW1, OSGEP, RINT1, XRN2, HSPE1, ZNF705D, INTS4, ATP6V1E1, UBE2N, RPLP2, RANGAP1, EIF3D, ADAR, NIP7, PSMD11, TRIM37, DYNC1I2, PTPN11,
LUC7L3, IPO11, POP4, UTP20, SLC35B1, MCM5, RPS24, LARS1, EIF2B3, ATR, INTS2, PCID2, RBM17, RPS13, DUT, DDX49, SMC3, PRPF38B, PRIM1, PPP1R11, SNAP23, RPP30, TFDP1, PSMC2, CENPW,
DDX20, PPP1CA, STXBP3, EIF3I, BOP1, MCM6, PAM16, HSPA13, CHMP2A, EGFR, PRC1, SMC4, CENPN, CHAF1B, LSM4, TP53RK, SNRPB, KPNB1, TPT1, MTREX, RPS5, PNO1, TPRKB, IMP4, EFL1,
RMP64, RBX1, HJURP, RPP14, RAE1, MAGOH, SDAD1, SNRNP200, NAPG, RCL1, RSL1D1, IGBP1, EXOSC7, MAP3K7, STRAP, NRBP1, SNRNP27, EIF4E, ZCCHC9, ACTL6A, NOL6, HYPK, PES1, NEDD1, CCNA2,
RFC3, KCMF1, RPN1, POP1, WDR3, SDE2, POTEM, NCAPG, RPL27, TOMM22, GEMIN4, PFDN2, MED28, EPRS1, COPS6, GTF2A2, XRCC5, PPA1, EIF2S3, COPS2, PYROXD1, RBBP5, RIOK1, HCFC1, KARS1,
CFAP298, VPS53, NUBP2, PFDN6, DHPS, ORC4, AAMP, PFN1, THG1L, NAA20, CDC42, PRPF40A, PRAMEF6, SRSF11, PGK1, VIRMA, ELL, DNAAF10, RRP9, TAF6, SUPT16H, MEPCE, CDC20, MCM4, DDX21,
TBCD, POLR2E, SNRPD2, DPY30, PELO, RRP7A, PSMA4, SPDL1, CHMP6, ALG11, RPL28, CIAO2B, SMC1A, GEMIN6, PDCD11, TUT1, RPLP1, EIF3G, RPL29, NUDT21, SGO1, RPLP0, ELP3, DMAP1, DNAJA3,
PSMB7, SMC6, UTP4, RPL18, UTP25, NUP160, COPA, CEBPZ, ATXN10, NOL10, HAUS7, NRDE2, BUD23, URI1, IFITM3, RABGGTB, SNF8, POLR3K, NUCLEOLIN, RPL14, TANGO6, CDC123, FARSA, NRF1, MTOR,
PSMD14, DCTN3, CCT2, VPS25, UROD, TXNL4A, RUVBL1, RPS9, RNMT, PWP2, PPP1CB, EIF1AD, THOC1, HAUS4, PGGT1B, ABCB7, SSB, POLD3, POLR3C, ABT1, THOC5, NOL9, PLRG1, NSA2, GAK,
POLR1C, SYMPK, H2BC21, SNRNP70, USP17L5, EXOSC9, POLR2I, RRM2, COPS8, CSNK1A1, CSTF3, HSCB, CLNS1A, TRAPPC11, ETF1, TIMM10, HAUS6, RPA2, UBA1, CDT1, SEC61G, ANAPC4, MED12, SMNDC1, FBXW11,
RNF113A, NUP133, ATP6V0B, POLR3F, DIMT1, RBM25, HINFP, TBCB, VPS52, BRD4, SNAPC3, MTBP, MED30, TTC1, MED17, PPP4C, PGD, SRPRB, LETM1, WDR12, TIMM13, METAP1, GPS1, URM1, RBMXL1,
RARS1, RFC4, GGTLC2, TERF1, RPL7L1, USP39, TXNRD1, NOPCHAP1, RABGGTA, RRP1, GEMIN8, ALYREF, CRCP, YJU2, SF3A2, EIF2S1, PREB, BRF1, DYNC1H1, BCCIP, ELP1, PPP2R1A, NDUFC2-KCTD14, POLR2L, PHAX,
RTCB, WDR36, GARS1, TSG101, PFDN5, ATP6V1F, NHP2, WDR1, UBE2C, RPP21, H2BC4, ATP6V1D, GTF3C1, POLA2, EIF2B5, COPE, RPAP1, ILF2, TRMT5, METTL14, ACTB, FCF1, GMPS, USPL1, TRIM49D1,
SF3A1, SAP18, TAF1C, POLR3E, YPEL5, TARS1, YAE1, BMS1, NUP43, MBTPS2, RBBP6, SRPRA, KRTAP5-11, C19orf53, CPSF1, UPF1, TOP1, EIF3J, NLE1, THOC7, TELO2, FIP1L1, EXOSC2, RNGTT, H2BC9,
PDPK1, RAB35, RAD51C, POLA1, NOL7, GRWD1, WDR70, LCE2A, CDK11A, EXOSC4, PRPF4, BET1, SMARCA5, ZNF207, LIMS3, CMPK1, HSPA8, NOC4L, BNIP1, MAX, DDX10, AP2M1, RPL4, TUBA1C, CCT7,
HMGCR, PRMT5, CTC1, SUPT4H1, VRK1, HNRNPU, SNAPC2, TRAPPC1, NSMCE2, GPKOW, TUBB, ATP6AP2, NOC2L, POLR3H, AFG2A, CCND1, DHX36, THOC3, TAF1B, NOP14, YBX1, MT1E, GNL3L, DNMT1, INTS6,
SSRP1, EIF5, MED27, LSM10, TIMELESS, STX18, PSMB6, H2BC15, ALG14, DHX16, GEMIN5, NSMCE1, CDK7, EMC3, GTF2H2C, PSMD3, OPA1, ZBTB35, RHOQ, CTR9, ARMC7, LSM6, SMC5, DDX18, SNAPC1,
RAD17, GET3, HAUS5, MYBBP1A, DDX51, NMD3, GTF2H4, U2SURP, SNAPC5, NDE1, GNB1L, DPAGT1, GTF3A, PSMB5, SETD1A, PMF1-BGLAP, LSM11, SAE1, VDAC1, NGDN, UBE2L3, VPS16, MED22, LAMTOR3, SRP68,
NPAT, POT1, CDC73, CAPRIN1, MASTL, TTI1, EXOC1, PDCD7, SFPQ, ISG20L2, ERCC2, GTF3C2, INTS8, BRIX1, ZWINT, URB2, CDC5L, RPP25L, TUBGCP3, SLC9B1, FKBPL, PDRG1, NUP50, DCTN5, DHX8,
CTU1, RMI1, ENO1, GEMIN7, CDIPT, GFER, SAP30BP, RNF20, NDC80, LTV1, DDX11, EXOC5, KIF14, AFG2B, UBE2H, SRP9, CHAF1A, MFN2, H2AZ1, TCOF1, YKT6, RPS25, TRRAP, ZMAT2, TIPARP,
SCFD1, NAE1, CTU2, PSMG3, SNAPC4, UBE2D3, WARS1, RPL10, MVK, WDR7, DR1, UBA2, TTK, RPAP2, OGT, GRPEL1, DDX59, DUXA, SRCAP, GTF3C4, RPS6, ELOC, KRTAP5-6, DHFR2, SNRNP40,
H2AC17, ATP6AP1, PPP2CA, SNRPB2, MPHOSPH10, MBTPS1, EIF4A1, SLC25A3, KRTAP19-7, TPR, ATP6V1G1, AIFM1, GTF3C5, RPS10, EIF3C, GOLGA6A, LAGE3, VMA22, PWP1, H2BC13, DDX41, EXOSC3, UBB, CLSPN, ZRSR2,
TIMM44, VPS26A, H2AC6, PSMD13, RAD1, NUS1, SF3B2, CCT4, TLK2, HUS1, IKBKG, NOB1, UBE2V1, SHQ1, TFRC, XRN1, OIP5, RPAP3, POLR1A, CHMP7, GNL2, YAP1, TBC1D10C, DSN1, SPCS2,
BYSL, PCBP1, ATRIP, EXOSC5, RAB6A, DDX6, CCNC, ABCF1, HDAC3, MRPL34, ZNG1C, ARPC4, POLR2H, DPH3, SIN3A, TRMT6, RPL35A, NUP155, AK6, LCE2B, MOCS3, ATP6V1H, H3-4, RPS2, EFR3A,
RAMAC, AIRIM, NBAS, MCM3, CMTR1, ORC5, KRTAP10-4, ZNF407, PGAM4, ELP4, PSMD4, MED18, CENPC, PISD, PSMD2, CDC6, DONSON, SAMM50, FDX2, IARS2, RFT1, NSMCE3, TMA16, BUB1, UTP11,
AKIRIN2, RBM39, MMGT1, INTS3, NHLRC2, VPS18, ZNG1A, PPP1R12A, RPTOR, NUDT4, USP7, PCF11, RTEL1, DGCR8, FCGR1A, SBNO1, SYS1, FKBP1A, ELP5, LIN52, PPIA, PKM, XPO1, BUD31, ANKLE2,
NDUFAB1, AFG3L2, CIT, DDX55, TTI2, VHL, ORC1, PSMC4, ATP6V0E1, HAUS2, DBF4, CDC25B, PIK3R4, NAA10, AP2S1, CHMP4B, H4C11, CCDC59, ZBTB11, TRAPPC5, TOMM40, TTC4, TFIP11, CNOT7, INTS7,
NOLC1, HTATSF1, CAPZB, POLE, TARDBP, UFC1, COX17, NOL12, KRTAP9-4, EMC7, FAM86C1P, SSX2, VTI1B, CHORDC1, NPLOC4, CENPE, PSMD1, NKAP, HNRNPM, H2BC12, NOM1, USP10, MZT1, LSG1, POLE2,
LIN9, IQCB1, TFAM, PRPF6, SYF2, PABPC1, HARS1, USP37, RPL35, POMP, ORC3, TXN, ZBTB17, GAB1, POLR1H, 729574, CRLS1, PELP1, RPRD1B, ARHGEF7, WDR5, UBA5, KNL1, NUDCD3, LCE1F,
DCTN2, FCGR1BP, DDX27, MED21, PABPN1, BCLAF1, EIF4G1, NSMCE4A, GTF2E2, PMPCA, TIPIN, WBP11, DDX52, TPI1, RNPC3, EAPP, EIF2S2, ERCC6-PGBD3, PPP1R15B, NUP62, WWTR1, STAMBP, UBR4, CRIPTO, TMEM183A,
EXOSC8, BRAT1, MRPS14, GPN3, TAF10, RPL37, TNPO3, COX20, SNRPC, HAUS8, DNAJC17, PIK3CA, BPTF, CNOT1, NUP98, PAPOLA, SLBP, PSMB1, RBMX2, PA2G4, PAXBP1, RIC1, HNRNPC, NCAPG2, CCT5,
THAP5, UTP18, CFL1, MRPS10, EIF5AL1, SMG1, PPIAL4G, DNAJC19, RAB10, UBAP1, IGF1R, NUP214, SRRT, EIF3M, RPN2, SPDYE1, SKA2, EAF1, ALG13, NUP88, METTL3, COXFA4, CFAP20, RPE, PSMC1,
WBP1, BUB1B, MAD2L2, SLC2A1, MAU2, ZNHIT3, UBA3, GOSR2, TOMM20, PLGLB2, FADD, TUBGCP2, NAA25, FNTA, NUDC, RRAGC, SMC2, CHERP, ADSL, AHCTF1, BACC1, PPP1R8, TBL3, FSAF1, KRTAP4-11,
VBP1, MRPL45, WTAP, SNRNP35, GGTLC1, CCAR1, LCE1A, RNF4, GOLT1B, TEX10, NUP205, RMP24, ANAPC5, H3C8, SMARCE1, KRTAP5-8, SVBP, KRTAP9-2, H2AC18, TM2D2, ACTR3, PHGR1, DNAJA1, FAM32A, MED7,
RPS19BP1, MT1B, TUBGCP6, RNPS1, TPX2, CSNK2B, NUP35, MCMBP, GINS3, DSCR4, COQ2, VCY, GTF2A1, SENP6, VPS35, RAB7A, CHMP3, RBM10, GTF2H2, EIF3E, TSEN2, MMS22L, DAXX, PRAMEF11, GTF2IRD2B,
ZC3H8, FAR2, SMARCB1, PPP1R2, KRTAP10-9, COG3, ZNF431, CCNL1, SSX3, CTDNEP1, CPSF6, POP7, UBE2NL, TSEN54, POLR1D, YEATS4, ATP5MG, MRGBP, WAC, ESF1, HMGA1, STAG2, IDI1, YJU2B, VDAC2,
COG8, NUFIP1, PNPT1, COX19, WNK1, GTF2H3, AATF, PRAMEF5, NOMO1, CACTIN, IFNA5, CD3D, PRR13, KRTAP10-3, SUPV3L1, H2BC11, INTS10, RRAGA, E2F3, DDX46, H2BC6, NOP9, NOC3L, SRFBP1, GTF2F2,
RNF103-CHMP3, SPRTN, H2BC8, LCE2C, MCPH1, CLTC, TRPM7, ELP2, UBA6, ARPC3, AKR1B15, SCYL1, GTF2F1, RBM19, DEFB108B, EIF4E2, NUMA1, CSTF1, TUBGCP5, CPSF4, LLPH, LCE2D, HGS, SLC39A7, AK2,
DROSHA, TAFAZZIN, NELFA, EEF1B2, CRCT1, ZBTB41, H2AJ, CAMLG, TAF1A, NELFCD, IER3IP1, KRTAP5-3, HSP90B1, TRIM48, UFM1, RWDD4, TAF12, TIMM22, DDX1, PPIE, NDOR1, RAB1B, MRPS5, ANGPTL5, VPS29,
TUBG2, ANKRD49, NUP54, KRTAP21-1, UBE2V2, STX4, NASP, PSMD8, TRAPPC13, SUGT1, DHX9, RBM8A, NRBF2, NOL8, GET1, TRAPPC2, UGP2, RPP40, HNRNPH1, JUNB, NDUFB9, FXN, PTMS, ACLY, CDCA8,
WDR48, GAPDH, CDCA5, MLST8, ANKRD11, CWF19L2, SUGP1, TAF7, INCENP, F8A3
